EPZ-5676
Homo sapiens, PTMsigDB

Category: sites that change under a drug in P100 assays

Proteins with sites that go up (62):
- TERF2IP (TERF2 interacting protein): S203 up
- SP2 (Sp2 transcription factor): S78 up
- CLASP2 (cytoplasmic linker associated protein 2): S596 up
- GLI2 (GLI family zinc finger 2): S970 up
- ZCCHC24 (zinc finger CCHC-type containing 24): S65 up
- CHAMP1 (chromosome alignment maintaining phosphoprotein 1): S308 up
- RSL1D1 (ribosomal L1 domain containing 1): S361 up
- NSUN2 (NOP2/Sun RNA methyltransferase 2): S743 up
- TOM1L2 (target of myb1 like 2 membrane trafficking protein): S479 up
- MICAL3 (microtubule associated monooxygenase, calponin and LIM domain containing 3): S1221 up
- ARHGAP11A (Rho GTPase activating protein 11A): S829 up
- GRB10 (growth factor receptor bound protein 10): S418 up
- ARHGEF17 (Rho guanine nucleotide exchange factor 17): S546 up
- BCKDK (branched chain keto acid dehydrogenase kinase): S31 up
- DIP2A (DIP2 acetate--CoA ligase A): S94 up
- BCLAF1 (BCL2 associated transcription factor 1): S268 up
- H1-10 (H1.10 linker histone): S31 up
- NCOA3 (nuclear receptor coactivator 3): S857 up
- CACTIN (cactin, spliceosome C complex subunit): S73 up
- SLC9A1 (solute carrier family 9 member A1): S693 up
- EEF1G (eukaryotic translation elongation factor 1 gamma): S33 up
- UBAP2L (ubiquitin associated protein 2 like): S416 up
- THRAP3 (thyroid hormone receptor associated protein 3): S248 up
- RTKN (rhotekin): S106 up
- ASF1B (anti-silencing function 1B histone chaperone): S198 up
- CARHSP1 (calcium regulated heat stable protein 1): S30 up
- A9Z1X7: S778 up
- C11orf58 (chromosome 11 open reading frame 58): S17 up
- RPLP1 (ribosomal protein lateral stalk subunit P1): S104 up
- ARID5B (AT-rich interaction domain 5B): S264 up
- MED1 (mediator complex subunit 1): T1051 up
- CDCA3 (cell division cycle associated 3): S29 up
- SRRM1 (serine and arginine repetitive matrix 1): S874 up
- TK1 (thymidine kinase 1): S13 up
- GAPVD1 (GTPase activating protein and VPS9 domains 1): S466 up
- STK10 (serine/threonine kinase 10): T952 up
- INAVA (innate immunity activator): S246 up
- BAG3 (BAG cochaperone 3): S173 up; T406 up
- FLNA (filamin A): S1084 up
- TLE1 (TLE family member 1, transcriptional corepressor): S286 up
- ZNF638 (zinc finger protein 638): S605 up
- MCM2 (minichromosome maintenance complex component 2): S13 up
- KIAA1671 (KIAA1671): S1366 up
- AKAP12 (A-kinase anchoring protein 12): S514 up
- VIM (vimentin): S5 up
- WNK4 (WNK lysine deficient protein kinase 4): S680 up
- N4BP2 (NEDD4 binding protein 2): T1210 up
- EDC4 (enhancer of mRNA decapping 4): S729 up
- LDB1 (LIM domain binding 1): S302 up
- SEPTIN9 (septin 9): S22 up
- MAP1B (microtubule associated protein 1B): T1949 up
- C8orf33 (chromosome 8 open reading frame 33): T19 up
- PCM1 (pericentriolar material 1): S93 up
- RRM2 (ribonucleotide reductase regulatory subunit M2): S20 up
- SRSF11 (serine and arginine rich splicing factor 11): S207 up
- LMNB1 (lamin B1): S23 up; S391 up; S393 up
- PPP1R12A (protein phosphatase 1 regulatory subunit 12A): S507 up; S995 up
- ZC3H18 (zinc finger CCCH-type containing 18): S868 up
- PPP1R13L (protein phosphatase 1 regulatory subunit 13 like): S158 up
- TLE3 (TLE family member 3, transcriptional corepressor): S217 up
- PDXDC1 (pyridoxal dependent decarboxylase domain containing 1): S718 up
- KDM2A (lysine demethylase 2A): S558 up

Proteins with sites that go down (62):
- EDC3 (enhancer of mRNA decapping 3): S161 down
- RBM27 (RNA binding motif protein 27): S120 down
- TCOF1 (treacle ribosome biogenesis factor 1): S1378 down
- PDHA1 (pyruvate dehydrogenase E1 subunit alpha 1): S293 down
- ENAH (ENAH actin regulator): S508 down
- WDR59 (WD repeat domain 59): S603 down
- PKP3 (plakophilin 3): S95 down
- FOSL2 (FOS like 2, AP-1 transcription factor subunit): S200 down
- KIF23 (kinesin family member 23): S902 down
- ARK2N (arkadia (RNF111) N-terminal like PKA signaling regulator 2N): S145 down
- ITPKB (inositol-trisphosphate 3-kinase B): S269 down
- RFC1 (replication factor C subunit 1): T506 down
- WDR43 (WD repeat domain 43): S77 down
- P12763: S320 down
- MPHOSPH8 (M-phase phosphoprotein 8): S51 down
- ARHGEF5 (Rho guanine nucleotide exchange factor 5): S11 down
- PDLIM5 (PDZ and LIM domain 5): S137 down
- BAG6 (BAG cochaperone 6): S973 down
- HSF1 (heat shock transcription factor 1): S363 down
- USP20 (ubiquitin specific peptidase 20): S413 down
- AKAP1 (A-kinase anchoring protein 1): S151 down
- EIF4ENIF1 (eukaryotic translation initiation factor 4E nuclear import factor 1): S951 down; S670 down
- PSMD8 (proteasome 26S subunit, non-ATPase 8): S106 down
- FAM76B (family with sequence similarity 76 member B): S193 down
- CCNT2 (cyclin T2): S480 down
- BRIP1 (BRCA1 interacting DNA helicase 1): S1237 down
- AHNAK (AHNAK nucleoprotein): S3426 down; S5830 down
- BUD13 (BUD13 spliceosome associated protein): S126 down
- SH3RF3 (SH3 domain containing ring finger 3): S381 down
- RBM26 (RNA binding motif protein 26): S127 down
- PRRC2C (proline rich coiled-coil 2C): S878 down
- HNRNPU (heterogeneous nuclear ribonucleoprotein U): S4 down
- CAP1 (cyclase associated actin cytoskeleton regulatory protein 1): S308 down; T307 down
- ZMYND8 (zinc finger MYND-type containing 8): S682 down
- TBC1D10B (TBC1 domain family member 10B): T148 down
- CCNL1 (cyclin L1): S374 down
- CASP8AP2 (caspase 8 associated protein 2): S168 down
- RFTN1 (raftlin, lipid raft linker 1): S220 down
- UNC45A (unc-45 myosin chaperone A): T15 down
- EIF3F (eukaryotic translation initiation factor 3 subunit F): S258 down
- MKI67 (marker of proliferation Ki-67): S1937 down
- ABI1 (abl interactor 1): S225 down
- PJA1 (praja ring finger ubiquitin ligase 1): S265 down
- PCBP1 (poly(rC) binding protein 1): Y183 down
- CCDC8 (coiled-coil domain containing 8 subunit of 3M complex): S142 down
- PHC3 (polyhomeotic homolog 3): S842 down
- SPAG1 (sperm associated antigen 1): S423 down
- TOP2B (DNA topoisomerase II beta): S1550 down
- NOC2L (NOC2 like nucleolar associated transcriptional repressor): S672 down; S673 down
- MGMT (O-6-methylguanine-DNA methyltransferase): S201 down
- RPS6KA3 (ribosomal protein S6 kinase A3): S227 down
- RPS6KA6 (ribosomal protein S6 kinase A6): S232 down
- ECT2 (epithelial cell transforming 2): T359 down
- BRD4 (bromodomain containing 4): S1051 down
- CEP170 (centrosomal protein 170): S1198 down
- ASAP1 (ArfGAP with SH3 domain, ankyrin repeat and PH domain 1): S1027 down
- CNOT2 (CCR4-NOT transcription complex subunit 2): S165 down
- LMNA (lamin A/C): S22 down
- EEF2 (eukaryotic translation elongation factor 2): Y434 down
- HSP90AB1 (heat shock protein 90 alpha family class B member 1): S255 down
- ZFC3H1 (zinc finger C3H1-type containing): S949 down
- RANBP10 (RAN binding protein 10): S386 down

Proteins with sites that go both ways (6):
- HUWE1 (HECT, UBA and WWE domain containing E3 ubiquitin protein ligase 1): S1084 down; S3373 up
- SRRM2 (serine/arginine repetitive matrix 2): S1694 up; T983 down; T2289 up; S2702 up
- PLEC (plectin): S21 up; S4626 down
- LUC7L2 (LUC7 like 2, pre-mRNA splicing factor): S347 down; T17 up
- OSBPL3 (oxysterol binding protein like 3): S410 down; S16 up
- MARCKSL1 (MARCKS like 1): S104 down; S36 up
